CPD003 PC3 24H-vorinostat-10.0
Homo sapiens, Enrichr library LINCS L1000 Chem Pert

Set type: genes differentially expressed after treatment with a drug or compound
Resource: https://clue.io/

Up-regulated or higher (154):
CAPRIN1, PMEPA1, LAMA3, CCND2, IFI44L, APIP, CALM1, APBB2, NEU2, PROS1, HDAC6, PAGR1, ELK1, UGGT1, OR10J1, CHRD, SLC2A6, NOX5, ASF1A, POU5F1P4, NSUN6, CPNE3, CEACAM5, NTM, TMEM97,
L1CAM, ARHGAP28, MINDY1, AKR1C2, FEZ2, CLCN7, ZWINT, FERMT2, FFAR2, C1QB, RTN3, ALDH1B1, STAMBP, CA4, CALU, ACOX1, MCTP1, BRCA2, MARS1, BCL7C, EPS8L1, EPB41L1, COPS7B, DNASE1L3, GAL,
CCHCR1, SLC5A6, CCNA2, GYPA, DKK3, REX1BD, AP1S2, ARID1A, BCL6, COPS8, PBX1, NPM1, ACRV1, ATP5MJ, NABP1, PPIG, CA5BP1, MTERF3, BEX4, OGFOD3, ASPH, HUS1, A4GALT, C9ORF38, APOE,
FOXN3, DIO1, PLPBP, EDEM3, DR1, GOLGA1, PGM1, IDH2, DDR2, CAPN10, NOX4, FAM53C, HIF3A, GRK6, KCNJ13, BARX1, DNMT3L, AOX1, FBXL14, KCND2, CDKN2A, DCTD, EDA, CCDC86, BNC2,
NR3C1, PLXND1, FNDC3B, CMPK1, IPO13, DPT, WASHC4, CCND1, GNL3L, TCP11L1, NRXN3, NOP14-AS1, BIN3, GTF2E2, GADD45A, KSR1, TMEM230, CYP39A1, CLDN18, BMP15, AP1S1, ACO2, GNAQ, CDC14B, CYP11A1,
CAMK2B, ITGB4, COL6A3, CXCL3, ADARB1, EI24, IFT74, ACOT9, LMF2, APOOL, PROM1, CCNA1, PPP6R1, MIIP, APMAP, NPAS2, TAF7L, FBXL12, ADH5, ARHGEF18, STUM, CA12, ENPP1, HLA-DRA, ADIPOR1,
C1QA, CORO1A, EDDM3B, DST

Down-regulated or lower (159):
CD52, CYLD, IL12A, ZSCAN16, GLP1R, BMP5, GFI1B, LYRM1, LINC00652, CYP1A1, HNRNPH1, ADAM12, HLA-DRB6, CRISP3, HFE, AKT3, GNL3L, ADCY2, ZZEF1, BPHL, COL16A1, COA1, AASDHPPT, TIMM17B, HLA-DMA,
RITA1, CDKN1C, DMAC2L, FERMT2, NUSAP1, HOMER3, GAS2, DENR, KIF14, GPAA1, CNTFR, TUBB6, SGF29, CR2, PTGES, RAP1GAP, ADCY1, RB1, ZNF93, CD84, ASGR1, UBE3B, C1orf56, TLR4, NCK2,
MYBL2, ZPBP, VPS72, HEMK1, FHL1, EIF3M, ILK, DCK, ARHGAP35, LYSET, CBX3, EVI2B, GPR161, CDH18, CDV3, HILPDA, ASMT, RAB21, COMMD4, OXSM, BCKDK, CLEC7A, TRAPPC6A, KCNK15, COL10A1,
ACTL6B, POLR1HASP, TCERG1, PPAN, OXCT1, AQP9, CBLL1, SH3BP5, SCRN1, CHL1, CENPM, CDK5RAP3, TMCO1, ALX3, FOSL1, TRIB1, DDX3X, ZNHIT1, STAT5B, ST8SIA2, FPGT, ACVR1, DCAF7, TOP2A, PCMT1,
AIMP2, AURKA, S100A13, ZNF839, KNL1, COMT, ATG4B, BHMT, ZNRF4, SMAD3, ANKRD49, CLCNKB, BHLHE40, FOXD2, PHGDH, CALY, NUP133, ZYX, FZD1, THAP11, ZSCAN12, ACTR5, EPRS1, ZP2, KDSR,
GGCX, GAPDH, MMP2, HLA-DRA, ARL2BP, EED, ALMS1, RUVBL1, COL11A1, ATP2A3, B3GALT1, AKT1, BMP7, EIF1, HBB, DUSP4, LINC01565, PCLAF, ALDH3B1, DSP, CENPE, RFX5, PRKACA, ZNF84, UTP25,
GABRP, NUDT21, DICER1, ADD3, CD6, ZRSR2, IFNA14, FBLN2, NOSIP
